Organism: Homo sapiens
Source: Enrichr library Sciplex Drug Perturbation Signatures 2025
Set type: genes differentially expressed after treatment with a drug or compound
Resource: https://jaspar.elixir.no/

Up-regulated or higher (499):
AAGAB, ABCC1, ABHD12, ABLIM1, ABTB3, ACACA, ACAD9, ACLY, ACTN4, ADD1, ADD3, ADI1, ADNP, AFG2A, AGO2, AKR1B10, ALCAM, ALDH3A1, AMMECR1, ANP32A, ANXA2, ANXA8L1, AOPEP, AREG, ARHGAP24,
ARHGAP29, ARHGAP32, ARHGAP42, ARID3A, ASAP2, ASPM, ASXL1, ATAD1, ATAD5, ATP5F1B, ATP5F1E, ATP5MC2, ATRX, ATXN7, B4GALT1, B4GALT5, BABAM2, BANP, BAZ1A, BCAS3, BCL2L1, BHLHE40, BICC1, BICD1, BIRC5,
BLTP3B, BMP7, BMPR1A, BRCA1, BRI3BP, BRIP1, C2CD3, CADM1, CADM2, CAMSAP1, CAND1, CAPZA1, CARMIL1, CASK, CASP8, CASTOR2, CCDC80, CCND1, CCNK, CCT3, CDC42SE2, CDCA2, CDK6, CDK8, CDKL5,
CENPF, CENPP, CHCHD3, CHD1, CHKA, CLIP1, CLSTN1, CMIP, COBL, COL11A1, COL4A6, COL5A2, COMMD2, CORO1B, CPEB2, CRADD, CREBBP, CSGALNACT1, CSNK1G1, CTNNA1, CTPS2, CYBA, CYRIB, DENND5B, DFFA,
DHX15, DIAPH2, DIP2A, DIPK1A, DLG1, DNM1L, DNM2, DNMBP, DOCK10, DOCK5, DROSHA, DST, DYNC2I2, DYRK1A, EFNA5, EHD2, EIF4B, EIF4G1, ELMOD3, ELP2, EMC10, ENO1, ENOX2, EPB41, EPB41L1,
EPB41L2, EPG5, EPHX1, ERI3, ETV6, EXOC6B, EXOSC1, EXT1, FADS2, FAF1, FAM13B, FANCA, FANCC, FANCI, FAT1, FBXL17, FBXO11, FBXO17, FBXW11, FBXW8, FCHSD2, FGFR1, FLNB, FSTL5, FTL,
FUT8, G2E3, GALNT10, GALNT14, GAPDH, GATAD2B, GCNT2, GIT2, GLG1, GLIS3, GLYR1, GMDS, GNPDA1, GORASP2, GPBP1, GPC6, GPR39, GRB2, HACD3, HDAC4, HDAC7, HDHD5, HECTD1, HECW1, HIPK2,
HLCS, HMGA1, HMGXB4, HNRNPD, HOOK3, HPCAL1, HSP90AA1, HSPB1, HSPG2, HUWE1, ICE1, IGF1R, IGF2BP1, IGSF11, INTS8, INVS, IP6K2, IST1, ITCH, ITPR2, JAG1, JAZF1, KAT6A, KCNH8, KHDRBS1,
KMT2C, KRT18, KRT19, KRT7, KRT8, L3HYPDH, LCOR, LDHA, LIN52, LMBR1, LPAR1, LRIG1, LRP1B, LSM14A, LUC7L3, MAML2, MAP3K14, MAP4, MAP7, MAST4, MAVS, MBD4, MBNL1, MDM2, MED12L,
MEIS2, MELK, MGAT5, MGRN1, MGST1, MICAL2, MLLT10, MLLT3, MMP24OS, MPG, MRPS34, MRTFA, MSRB3, MYO10, MYO18A, MYO1E, MYO5A, MYO5C, MYOF, MZT2B, NAP1L1, NAP1L4, NARS2, NAT8, NCAPG2,
NCOA3, NCOR1, NEDD4L, NEK1, NEK4, NFIB, NFYC, NHERF1, NHSL1, NIPBL, NLN, NOL10, NPEPPS, NR5A2, NRIP1, NRXN1, NSMCE2, NTRK3, NUDT19, NUP155, NUP160, ODF2, OSBPL1A, OXR1, PA2G4,
PACS1, PACSIN2, PARD6B, PARN, PARP1, PBX1, PBX3, PCDH9, PCGF3, PCLAF, PCNX1, PDE3A, PDE4B, PDE4D, PDE8A, PDSS1, PDSS2, PFKP, PGK1, PHF14, PHF3, PIBF1, PICALM, PIGN, PIK3C2A,
PITPNC1, PKM, PLCH1, PLCXD2, PLCXD3, PLD5, PLEKHA6, PLXNB2, POLDIP3, POLH, POLR2L, POLR3A, PPDPF, PPM1B, PPP1R12A, PPP2R5E, PPP3CA, PPP6R3, PRDX5, PREX1, PRKCA, PRKCI, PRMT7, PRRC2C, PSMA7,
PSPH, PTBP3, PTK2, PTMS, PTPN13, PTPRD, PTPRG, PTPRM, PUM3, RAB10, RAB27A, RAB33B, RABEP1, RARS1, RBL1, RBM20, RBMS1, RERE, RFX7, RIC8B, RNF13, RNF213, RNFT2, ROCK2, RPL12,
RPL23A, RPL34, RPRD2, RPS2, RPS4X, RPS6, RPS8, RREB1, RRM1, RSF1, RUFY2, S100A10, SACS, SAPCD2, SBF2, SCAI, SCAMP2, SCAPER, SEC14L1, SEC31A, SELENOI, SELENOS, SEMA3A, SEMA3C, SERBP1,
SERGEF, SERPINA2, SERPINE1, SERTAD2, SET, SETBP1, SETD2, SETD3, SF3B3, SH3D19, SH3RF1, SH3RF2, SIDT1, SLC25A21, SLC35F3, SLC39A6, SLC3A2, SLC7A1, SLC7A2, SLC7A5, SLX4IP, SMAD3, SMC4, SMG6, SMIM14,
SMURF1, SMYD3, SNTB2, SOS2, SP3, SPAST, SPATA17, SPATS2, SPATS2L, SPIDR, SRBD1, SRGAP1, SSR4, STAG2, STK35, STK38, STK4, STT3B, SYNM, SYT1, SYT17, TAF1, TAF2, TANC2, TANGO6,
TASOR2, TBC1D1, TBC1D5, TBC1D8, TCF7L2, TEAD1, TFB1M, TFPI2, TLE4, TLN1, TM7SF3, TM9SF4, TMEM120B, TMEM184C, TMTC2, TNFRSF1A, TNKS, TNKS2, TNPO2, TOP1, TOP2A, TOX3, TPGS2, TPM1, TPR,
TRAK1, TRAM1, TRAP1, TRIM37, TRIM56, TSPAN15, TUBB, UBB, UBE2E1, UBE2E2, UBR3, UBXN7, UGGT2, ULK4, UNKL, UPF2, USP22, USP25, USP49, UVRAG, VEZT, VGLL4, VKORC1L1, VPS13A, VPS72,
WASF2, WDR62, WDR72, WNK1, WWTR1, YWHAB, ZBED5, ZFAND3, ZFHX3, ZFR, ZMYND8, ZNF106, ZNF148, ZNF195, ZNF217, ZNF219, ZNF236, ZNF251, ZNF618, ZNF668, ZNF782, ZNF875, ZZEF1, ZZZ3

Down-regulated or lower (499):
ABCC2, ABCC3, ABHD3, ABTB2, ACBD3, ACER3, ACSL3, ADGRG6, AFF4, AGAP1, AK1, AKT3, ANAPC5, ANK3, ANKRD27, ANKS1A, ANXA4, ANXA7, APLP2, APP, ARF4, ARFGEF1, ARHGAP26, ARHGAP44, ARHGEF28,
ARIH1, ARMC7, ARSD, ATL3, ATP1A4, ATP1B1, ATP2A2, ATP2B1, ATP6V0A1, ATRN, ATXN2, ATXN3, BAIAP2L1, BEND7, BIRC6, BLTP2, BMPR1B, BOD1L1, BPNT2, BSG, BTAF1, BTBD7, BTN3A3, BTRC, CA12,
CACNA1D, CALU, CAMK2D, CAMSAP2, CANX, CASD1, CATSPER2, CBL, CBX5, CCDC88A, CCDC91, CCNI, CCNY, CD151, CD44, CD55, CD99L2, CDC42BPB, CDC50A, CDHR3, CDK13, CDK19, CDS2, CEP350, CEP95,
CHD4, CHD7, CHGB, CHPT1, CLIP2, CLMN, CLPTM1, CLU, CMSS1, CNKSR3, CNNM2, CNTN1, CNTNAP3B, COA1, COPB1, CP, CPEB4, CPT1A, CRTC3, CSNK2A2, CST1, CTBP2, CTSA, CUL1, CUL4A,
CYP24A1, CYP2S1, CYSTM1, DCAF1, DCAF5, DCAF6, DCAKD, DCBLD2, DCP1A, DDX46, DDX51, DHX9, DIS3L2, DLGAP4, DNAJA3, DNAJC5, DNM3, DOCK9, DOP1B, DPP9, DPY19L1, DSCAML1, DSG2, DUSP5, DZIP1,
EBF1, ECT2, EDARADD, EEIG1, EHBP1, EIF2AK3, EIF3A, EIF4G3, ELL2, ENOSF1, EPS8, ERC2, ETF1, ETNK1, FAM107B, FAM13A, FAM168B, FCGBP, FGA, FGB, FHIT, FILIP1, FN1, FNDC3B, FOXN3,
FOXRED2, FRMD3, FRMD4A, FYCO1, G3BP1, GALK2, GCC2, GCLM, GCN1, GCNT3, GEN1, GFPT1, GGNBP2, GLS2, GOLGA3, GOLGA4, GON4L, GPCPD1, GPHN, GPRC5A, GPRIN3, GRAMD1B, GRIPAP1, GSR, H3-3B,
HADHA, HBP1, HDGFL3, HDLBP, HERC4, HGSNAT, HIP1, HM13, HNRNPC, HNRNPUL1, HSPA9, IBTK, IFT88, IGF2BP2, IGF2BP3, IGFBP3, IGFBP4, IMMP2L, IRS2, ITGB1, ITGB5, ITPRID2, ITSN2, JPT1, JUP,
KANK1, KANSL3, KATNBL1, KCNK1, KCNT2, KDM5A, KHDC4, KIAA1958, KIF13A, KIF18B, KIF1B, KIZ, KLF5, KLHL42, KRT81, KYNU, LAMB1, LARP1, LDLRAD4, LGALS12, LIMCH1, LINGO2, LITAF, LMTK2, LOC112694756,
LONP2, LPCAT3, LPGAT1, LRMDA, LRPAP1, LRRFIP1, MAGI2, MAML3, MAP1B, MAP2K4, MAP4K3, MAPK6, MBOAT2, MBTD1, MCU, MED29, MEGF9, MEIS3, METAP2, MGLL, MITF, MKLN1, MLH3, MNAT1, MON2,
MPP2, MPRIP, MPZL1, MTDH, MTFMT, MTOR, MUC5B, MUSK, MYADM, MYO15B, N4BP2L2, NAA25, NAMPT, NBAS, NBEA, NCEH1, NCOA1, NCOA6, NDUFB6, NFE2L1, NFE2L2, NINL, NNMT, NOP53, NOSTRIN,
NPAS2, NR1D2, NR4A1, NR4A2, NRAS, NRG1, NT5DC1, NTS, NUCB1, NUDC, NUP107, OGA, OPHN1, OSBPL10, P3H2, P3H4, PALLD, PAN3, PARP4, PAXBP1, PCBP2, PCED1B, PCNX2, PCYOX1, PDE10A,
PDIA3, PDS5A, PEAK1, PER2, PGRMC2, PHB2, PHGDH, PHLPP1, PHYKPL, PIAS1, PIKFYVE, PIR, PITPNA, PLA2G4A, PLA2R1, PLAUR, PM20D1, PMEPA1, PMM2, PON2, PPA2, PREPL, PRKRIP1, PRPF4, PSMD11,
PTGR1, PTGS2, PTP4A2, PTPN4, PTRH2, R3HDM1, RAB1A, RABL6, RAD23B, RANBP17, RAP1GDS1, RAPH1, RARRES1, RBBP8, RBFOX3, RBM23, RBM25, RBM39, RBPMS, RC3H2, RETREG3, REV3L, RHPN2, RICTOR, RIN2,
RIOK3, RNF216, RNF38, RPAP2, RPL15, RPL18, RPL23, RPL28, RPL30, RPL37A, RPL7, RPL7A, RPLP0, RPLP2, RPS16, RPS17, RPS19, RPS29, RSU1, RTN4, RTN4RL2, S100A6, SAMD4A, SANBR, SEC23A,
SEM1, SEPTIN6, SEPTIN9, SERINC5, SF3B1, SFTPA2, SH3KBP1, SHANK2, SHLD1, SINHCAF, SIRT1, SKIL, SLA2, SLC12A2, SLC12A6, SLC16A1, SLC23A1, SLC25A13, SLC30A9, SLC35F5, SLC38A2, SLC38A9, SLC7A11, SLK, SLMAP,
SMAD2, SMC6, SMG7, SMYD2, SNX13, SNX14, SPAG9, SPG7, SQSTM1, STAM2, STAT3, STK24, STK39, STX8, STXBP5, SUCLG2, SURF4, SUZ12, SVIL, SYAP1, SYNGR2, SYNJ2, TACC1, TACC2, TAOK1,
TAOK3, TAPBP, TARS1, TASP1, TBCK, TBL1X, TFB2M, TFPI, TGOLN2, THSD4, THSD7A, TLK1, TM4SF1, TM9SF3, TMBIM6, TMC5, TMC7, TMEM117, TMEM245, TMEM65, TNFRSF10B, TNRC18, TNRC6B, TNS3, TPI1,
TPT1, TPX2, TRAPPC9, TSKU, TSPAN14, TTC17, TTC28, TXNRD1, UBA2, UBAP1, UBAP2, UBE2D3, UBE2E3, UBE3C, UBL4A, UBR2, UGDH, UNC13B, USP36, UTP6, VASP, VDAC1, VIM, VPS53, VSIG10,
WASHC4, WDFY2, WDR12, WDR4, WDR73, WWOX, WWP2, XPNPEP3, YARS1, ZBTB20, ZC3H14, ZC3HAV1, ZCCHC7, ZDHHC17, ZFC3H1, ZFX, ZFYVE9, ZKSCAN1, ZMYM4, ZNF638, ZNF644, ZNF704, ZSWIM6, ZSWIM7

Set: A549 AICAR 1ΜM 24H
